AB-01-NB05_0.01uM
Homo sapiens, Harmonizome dataset NIBR DRUG-seq U2OS MoA Box Gene Expression Profiles

Dose=0.01uM, Rosiglitazone, PPARgamma Agonists;Insulin Sensitizers targeting PPARA, PPARG (Novartis, 77999)

Link: https://pubchem.ncbi.nlm.nih.gov/compound/77999
Set type: drug perturbation
Association: gene-drug perturbation associations by differential expression of gene following drug perturbation
Measurement: gene expression by RNA-seq

Increased expression (14):
- RPS14 (ribosomal protein S14)
- RPS16 (ribosomal protein S16)
- FAU (FAU ubiquitin like and ribosomal protein S30 fusion)
- CCT7 (chaperonin containing TCP1 subunit 7)
- RPS29 (ribosomal protein S29)
- LGALS1 (galectin 1)
- C19orf33 (chromosome 19 open reading frame 33)
- RPS27 (ribosomal protein S27)
- NDUFA11 (NADH:ubiquinone oxidoreductase subunit A11)
- RPL27 (ribosomal protein L27)
- RPLP1 (ribosomal protein lateral stalk subunit P1)
- VAPA (VAMP associated protein A)
- RPL38 (ribosomal protein L38)
- MRPL14 (mitochondrial ribosomal protein L14)

Decreased expression (27):
POLR2C, PLOD3, EIF2AK1, NISCH, INTS9, PKM, ARPIN-AP3S2, RFT1, TJAP1, MAPRE1, MYO9B, SYNPO, DHRS2, MYO1E, GOLT1A, CCDC3, LRRC8A, FBXO7, JMJD6, HBEGF, SORT1, PPME1, MEIS3, PPAN-P2RY11, FLNA,
SPPL3, MARCKSL1
